Organism: Homo sapiens
Source: Enrichr library RNAseq Automatic GEO Signatures Human
Set type: genes differentially expressed between conditions of a GEO RNA-seq study

Up-regulated or higher (250):
CLINT1, HYAL3, ARAP1, NPPB, BKGD, BNIP3L, IGSF3, IRF1, PGM1, TFF2, SERINC2, HDAC11, WWTR1, DEPTOR, AL513122.2, BTG1, TF, P2RX4, CGN, PLIN4, AQP3, PHKA2, C1RL, HAL, ACSL3,
STC2, PAG1, CP, ANKZF1, SERPINE1, SYNPO, GDF15, TMEM8B, SLC16A3, NNMT, CKB, ZG16, RNF19A, TUBB8B, FGF11, CCDC183, P4HA1, SERPINB9, CLSTN3, CDK18, INSR, RAB5B, TRIM2, CREB3L3, INSIG1,
NAV2, NADSYN1, ENO2, GABRA2, TNFAIP2, AKAP7, VLDLR, SEMA4B, CIDEC, TOB1, TP53INP2, BMF, PLAC8, OBSL1, ARHGEF2, MPZL2, PCSK9, CDH1, KLB, RIN2, ABCA7, SORBS1, PTPRM, DYSF, ESPN,
TRABD2B, PREX2, CCNG2, SLC25A42, AQP10, ULK1, PFKFB4, PGPEP1, LDHA, EGLN1, MXI1, ADM, GSN, LNPK, PNPLA3, TDP2, SLC1A1, BNIP3, PPFIA4, CDKN1A, APOBEC3C, WDR54, MELTF, PIGZ, WBP2,
LRRC37BP1, LGSN, PNRC1, HCAR3, TMCC1, MXD4, INHBE, ERRFI1, WIPI1, TMPRSS9, ZFP36, SORL1, NPTXR, FAXDC2, CNOT8, ZNF395, KDM4B, PFKFB3, SLC6A8, ERO1A, TMEM63B, TMT1A, DUSP6, LRRN1, DMTN,
LRP5, PFKL, MID1, LIMCH1, HAVCR1, SC5D, GUCY2C, ARG1, MUC13, PPARG, KDM3A, PTPRJ, IL1RAP, ITM2B, ARLN, SLC16A13, RFK, ST3GAL1, PLOD2, GBE1, HERPUD1, PVR, CARD10, RETSAT, ADM2,
PKM, SV2A, SNX10, GM2A, DDIT4, ARHGAP45, YPEL2, PTPRB, SLC36A1, LIF, LGALS3, ALDOC, PPFIBP2, TSC22D4, AGTR1, NDRG1, FZD7, RIT1, TAPBP, SLC19A2, GPR160, PAM, PLEKHA2, STARD4, ACSS2,
PLCD1, SYT7, TLCD3A, PDZK1, ATP8B1, DHCR7, EFNA1, ZHX2, NEDD9, PPP1R3C, PPP1R13L, AGFG2, SPAG4, LIPG, POFUT4, TINAGL1, TNIP1, GCNT1, VEGFA, TXNIP, TNS1, SPIRE1, ELF3, HPN, MAP1LC3B,
NBR1, APOC3, PDK1, BHLHE40, FSTL3, PLSCR4, ORAI3, FOS, HDAC5, CX3CL1, FAM47E-STBD1, BCL6, WIPF3, HEY1, WSB1, MAF, OPTN, CITED2, FAM13A, LOX, PLIN2, PGK1, MYO1E, RP11-404G16.2, CD68,
FADS1, TMEM37, CEACAM1, P4HA2, AK4, GPR157, RAB11FIP4, CXCL16, AGPAT2, RNF128, ADGRD1, VPS37A, GABBR2, SERPIND1, EPPK1, EPO, PBXIP1, SPOCK2, SLC2A1, SLC7A2, CAVIN1, TP53INP1, INSIG2, ARHGAP18, SEMA4G

Down-regulated or lower (250):
ABCE1, TWNK, DDX31, TIPIN, SRM, TACC3, NOP2, ZMPSTE24, DKC1, NME1, CXCL5, CH507-9B2.5, EEF2KMT, KIF23, DPH2, WDR43, YBX3, NOC2L, BOP1, MCM5, RRP1, PMP22, CCT6A, WDR46, CCDC86,
SPDL1, KITLG, FKBP5, TMA16, H1-2, ZBTB2, SRXN1, CCN2, EIF2B3, HIBCH, DHX37, PET117, SPTBN2, PDCD11, HSPH1, CSE1L, RRS1, NAA15, UTP14A, PYCR3, STEAP3, ADSL, FKBP4, EXOSC2, GCLM,
TTL, SLC19A1, TBL3, PSMD12, GTF3A, ANKRD1, TRPM6, STIP1, PNPT1, TTLL12, EBNA1BP2, POP1, CCNB1, CEBPZ, CDC20, L3MBTL2, NOLC1, KDM1A, GNL3, PLD6, PSRC1, DUT, DHX30, GNL2, PCGF6,
H1-10, RPF2, MT1X, HMGB3, GASK1B, ARHGDIA, RRP12, POLR1G, MAT2A, UNG, NOC3L, PUS7, NIFK, SUPT16H, CDCA7, ASF1A, DKK1, GRWD1, MRTO4, EIF2S1, ARMC6, DARS2, ZNHIT6, AASDHPPT, SLIRP,
UHRF1, URB2, POLR3G, NSUN2, SGK1, RAB3IL1, NOP56, INTS10, TRNT1, ATIC, ENTR1, HEPACAM2, MYCN, DNAJC9, POLDIP2, H2AC6, ABCF2, ELAC2, STOML2, ORC5, PIMREG, IPO4, RBM38, BLMH, PRMT5,
UTP20, WDR77, ANGPTL3, DDX1, ATAD3B, MCM7, CDK5RAP1, PLK1, DDX56, RPUSD1, NOL11, SPSB2, MAPKAPK3, CHORDC1, CUTC, NDUFAF4, PAWR, AEN, TFAP4, BYSL, SURF6, XPO5, NPM3, SCLY, NME3,
KPNA3, RIOX2, DIMT1, WDR75, NOP58, NOP14, DUS1L, GEMIN5, COA7, SRSF2, UCP2, WDR62, WDR3, MYBBP1A, SLC5A6, MTPAP, PARP1, DTD2, UTP15, BRIX1, RUVBL1, MCM4, MRPL3, KIF20A, RANGAP1,
MT1E, CCT2, NAT10, IMP4, RXYLT1, TSR1, RLIG1, NOL10, NOL8, BIRC5, CDC25A, FUBP1, LETM1, HTATSF1, RNF145, UTP18, EIF3J, TIMM50, KPNA2, CTPS1, NLE1, IFRD2, NOL6, HNRNPU, SACK1D,
CCNF, NOP16, KRI1, RASL10B, FARSB, TFB2M, RSAD1, DNAJB1, RPIA, KNSTRN, NUP93, MTHFD1, RRP9, VARS1, PAK1IP1, AURKA, PRMT3, PNO1, POLR1B, MIOS, RPL22L1, WDR12, LYAR, HSPA1B, RBM28,
NDC80, GEMIN4, PRTG, LTV1, HSPA4, DHX9, WDR35, FTSJ3, GTPBP4, PGAM5, NIP7, BCS1L, CAD, HSP90AA1, NDUFAF2, NAF1, FASTKD2, PHF19, H2BC12L, PSME3, MAK16, NCAPG, DDX21, H2BC12, PPAN

Gene list: Huh7 Jumonjic Inhibitors Rac1 GSE125518 1
Study: GSE125518
